# CPC004 MCF7 6H-erythrosine sodium-10.0

Organism: Homo sapiens
Source: Enrichr library LINCS L1000 Chem Pert
Set type: genes differentially expressed after treatment with a drug or compound
Resource: https://clue.io/

Up-regulated or higher (36):
- ABCD3 (ATP binding cassette subfamily D member 3)
- ALDH18A1 (aldehyde dehydrogenase 18 family member A1)
- ATG12 (autophagy related 12)
- CDV3 (CDV3 homolog)
- CLCA2 (chloride channel accessory 2)
- GZMK (granzyme K)
- HEG1 (heart development protein with EGF like domains 1)
- HNRNPA3 (heterogeneous nuclear ribonucleoprotein A3)
- IFT81 (intraflagellar transport 81)
- IGFALS (insulin like growth factor binding protein acid labile subunit)
- JUN (Jun proto-oncogene, AP-1 transcription factor subunit)
- KAT7 (lysine acetyltransferase 7)
- KHDRBS3 (KH RNA binding domain containing, signal transduction associated 3)
- LRBA (LPS responsive beige-like anchor protein)
- MEIS3P1 (Meis homeobox 3 pseudogene 1)
- NBR1 (NBR1 autophagy cargo receptor)
- NPEPL1 (aminopeptidase like 1)
- NRG1 (neuregulin 1)
- PLEKHM1 (pleckstrin homology and RUN domain containing M1)
- PPFIBP2 (PPFIB scaffold protein 2)
- PPIA (peptidylprolyl isomerase A)
- PPP6R1 (protein phosphatase 6 regulatory subunit 1)
- PRKCI (protein kinase C iota)
- PRPF18 (pre-mRNA processing factor 18)
- PRY (PTPN13 like Y-linked)
- PTBP2 (polypyrimidine tract binding protein 2)
- PTMA (prothymosin alpha)
- PTPN21 (protein tyrosine phosphatase non-receptor type 21)
- PTPRJ (protein tyrosine phosphatase receptor type J)
- REEP4 (receptor accessory protein 4)
- RPA1 (replication protein A1)
- RREB1 (ras responsive element binding protein 1)
- SIGLEC8 (sialic acid binding Ig like lectin 8)
- SMYD3 (SET and MYND domain containing 3)
- SPICE1 (spindle and centriole associated protein 1)
- VCAM1 (vascular cell adhesion molecule 1)

Down-regulated or lower (39):
- ABHD2 (abhydrolase domain containing 2, acylglycerol lipase)
- ABHD5 (abhydrolase domain containing 5, lysophosphatidic acid acyltransferase)
- ALX3 (ALX homeobox 3)
- ANKRD12 (ankyrin repeat domain 12)
- APMAP (adipocyte plasma membrane associated protein)
- APOL5 (apolipoprotein L5)
- BBS4 (Bardet-Biedl syndrome 4)
- CALCRL (calcitonin receptor like receptor)
- CASK (calcium/calmodulin dependent serine protein kinase)
- CCL18 (C-C motif chemokine ligand 18)
- CCL19 (C-C motif chemokine ligand 19)
- CD47 (CD47 molecule)
- CDC14B (cell division cycle 14B)
- CEND1 (cell cycle exit and neuronal differentiation 1)
- CENPS (centromere protein S)
- CIZ1 (CDKN1A interacting zinc finger protein 1)
- CLIP1 (CAP-Gly domain containing linker protein 1)
- CLTA (clathrin light chain A)
- COL4A3 (collagen type IV alpha 3 chain)
- COPS7B (COP9 signalosome subunit 7B)
- CPNE6 (copine 6)
- CPOX (coproporphyrinogen oxidase)
- CROCCP3 (CROCC pseudogene 3)
- CTBS (chitobiase)
- CUL5 (cullin 5)
- DRD1 (dopamine receptor D1)
- DYRK1B (dual specificity tyrosine phosphorylation regulated kinase 1B)
- EGFR (epidermal growth factor receptor)
- EIF2S1 (eukaryotic translation initiation factor 2 subunit alpha)
- EIF6 (eukaryotic translation initiation factor 6)
- EXOC2 (exocyst complex component 2)
- FKBP14 (FKBP prolyl isomerase 14)
- JADE2 (jade family PHD finger 2)
- MEF2C (myocyte enhancer factor 2C)
- NRXN3 (neurexin 3)
- PUS7L (pseudouridine synthase 7 like)
- TMEM230 (transmembrane protein 230)
- UBE3B (ubiquitin protein ligase E3B)
- WASHC3 (WASH complex subunit 3)
